Folic acid_HepG2/C3A
Homo sapiens, Harmonizome dataset Tahoe Therapeutics Tahoe 100M Perturbation Atlas

Folic acid perturbation in HepG2/C3A cell line (Tahoe Therapeutics)

Set type: drug perturbation
Association: gene-drug perturbation associations by differential expression of gene following drug perturbation
Measurement: gene expression by RNA-seq

Increased expression (100):
ELL2, FN1, LRMDA, FNDC3B, AFDN, TRIO, SAMD4A, RBM39, FRMD5, SPTBN1, RERE, PRAG1, TNS1, MAML2, RUNX1, ASAP2, APOB, ITGA2, GRB10, PLCB1, VPS54, ERRFI1, JMJD1C, DNAH17, HIVEP2,
MAP4K4, PLOD2, ABTB3, GPC6, TBC1D22A, ATP10A, SERPINE1, IGF1R, SMAD3, ANO6, MACF1, MYH9, VMP1, SORL1, FAT1, DIP2B, EHBP1, NPAS2, EEF1A1, SPATS2L, KDM3A, DOCK4, FAM13A, MTUS1, DCBLD2,
FLNB, GPAM, SNTB1, KDM7A, NKD1, ESYT2, SVIL, RAI14, KIAA1217, TMEM181, PTK2, ABCA1, MLLT10, CRLS1, MSI2, PLEKHA1, ERO1A, FCHSD2, PTPN12, AGAP1, TGFBR2, FARP1, ARHGAP9, FERMT1, HELZ,
OSMR, IMMP2L, BHLHE40, PEG3, UBR4, LCOR, ZNF292, FBXO42, RAPGEF5, ARHGAP21, FMNL2, ZMYND8, MAPK14, BTAF1, YAP1, UBASH3B, ATRN, NEK7, CCNY, MRTFA, NEDD9, SLC35F5, CHST15, RALGAPA2, NRIP1

Decreased expression (100):
- SERPINA1 (serpin family A member 1)
- MT2A (metallothionein 2A)
- SERPINA3 (serpin family A member 3)
- GAPDH (glyceraldehyde-3-phosphate dehydrogenase)
- TPT1 (tumor protein, translationally-controlled 1)
- APOA2 (apolipoprotein A2)
- IGF2 (insulin like growth factor 2)
- RPS6 (ribosomal protein S6)
- RPS12 (ribosomal protein S12)
- RPS8 (ribosomal protein S8)
- RPL37A (ribosomal protein L37a)
- AKAP12 (A-kinase anchoring protein 12)
- TMSB10 (thymosin beta 10)
- HMGA1 (high mobility group AT-hook 1)
- RPL11 (ribosomal protein L11)
- FTL (ferritin light chain)
- RPL23 (ribosomal protein L23)
- RPS24 (ribosomal protein S24)
- ENO1 (enolase 1)
- AHSG (alpha 2-HS glycoprotein)
- SLC38A2 (solute carrier family 38 member 2)
- RPS19 (ribosomal protein S19)
- TIMP1 (TIMP metallopeptidase inhibitor 1)
- HSP90AB1 (heat shock protein 90 alpha family class B member 1)
- INTS6 (integrator complex subunit 6)
- RPS3 (ribosomal protein S3)
- PLIN2 (perilipin 2)
- RPL35A (ribosomal protein L35a)
- RPS27A (ribosomal protein S27a)
- RPL34 (ribosomal protein L34)
- RPL9 (ribosomal protein L9)
- RPL31 (ribosomal protein L31)
- RPL26 (ribosomal protein L26)
- RPL12 (ribosomal protein L12)
- MARCKS (myristoylated alanine rich protein kinase C substrate)
- RPLP2 (ribosomal protein lateral stalk subunit P2)
- PABPC1 (poly(A) binding protein cytoplasmic 1)
- RACK1 (receptor for activated C kinase 1)
- HSP90B1 (heat shock protein 90 beta family member 1)
- EGR1 (early growth response 1)
- NAP1L1 (nucleosome assembly protein 1 like 1)
- B2M (beta-2-microglobulin)
- TM4SF1 (transmembrane 4 L six family member 1)
- PDLIM5 (PDZ and LIM domain 5)
- RPS21 (ribosomal protein S21)
- RPLP0 (ribosomal protein lateral stalk subunit P0)
- RPLP1 (ribosomal protein lateral stalk subunit P1)
- RPS17 (ribosomal protein S17)
- EIF1 (eukaryotic translation initiation factor 1)
- RPS23 (ribosomal protein S23)
- RPS13 (ribosomal protein S13)
- RPL5 (ribosomal protein L5)
- RPS25 (ribosomal protein S25)
- ACTG1 (actin gamma 1)
- IGFBP1 (insulin like growth factor binding protein 1)
- RPS14 (ribosomal protein S14)
- RPS29 (ribosomal protein S29)
- PTMA (prothymosin alpha)
- RPL37 (ribosomal protein L37)
- HSP90AA1 (heat shock protein 90 alpha family class A member 1)
- CCL20 (C-C motif chemokine ligand 20)
- AMBP (alpha-1-microglobulin/bikunin precursor)
- S100A9 (S100 calcium binding protein A9)
- GPC3 (glypican 3)
- KIF21A (kinesin family member 21A)
- IFITM1 (interferon induced transmembrane protein 1)
- PSMA7 (proteasome 20S subunit alpha 7)
- ETFB (electron transfer flavoprotein subunit beta)
- CPE (carboxypeptidase E)
- RPL19 (ribosomal protein L19)
- ISG15 (ISG15 ubiquitin like modifier)
- RPL17-C18orf32 (RPL17-C18orf32 readthrough)
- RPS10 (ribosomal protein S10)
- IFI6 (interferon alpha inducible protein 6)
- SCD (stearoyl-CoA desaturase)
- ARIH1 (ariadne RBR E3 ubiquitin protein ligase 1)
- RPL36 (ribosomal protein L36)
- GNAS (GNAS complex locus)
- ZFP36L1 (ZFP36 like 1 zinc finger CCCH-type)
- RPS5 (ribosomal protein S5)
- DSTN (destrin, actin depolymerizing factor)
- MYO1E (myosin IE)
- RPL32 (ribosomal protein L32)
- APOE (apolipoprotein E)
- APOA1 (apolipoprotein A1)
- RPL30 (ribosomal protein L30)
- APLP2 (amyloid beta precursor like protein 2)
- RPL27 (ribosomal protein L27)
- RPS16 (ribosomal protein S16)
- TLE4 (TLE family member 4, transcriptional corepressor)
- ATP1B1 (ATPase Na+/K+ transporting subunit beta 1)
- YWHAB (tyrosine 3-monooxygenase/tryptophan 5-monooxygenase activation protein beta)
- TFPI (tissue factor pathway inhibitor)
- RPL18 (ribosomal protein L18)
- TRIM26 (tripartite motif containing 26)
- STK17A (serine/threonine kinase 17a)
- IRF2BP2 (interferon regulatory factor 2 binding protein 2)
- RPL28 (ribosomal protein L28)
- ATF4 (activating transcription factor 4)
- ATP5F1E (ATP synthase F1 subunit epsilon)
